BRD-K42008693
Homo sapiens, Harmonizome dataset LINCS L1000 CMAP Chemical Perturbation Consensus Signatures

Set type: small molecule perturbation
Association: gene-small molecule associations by differential expression of gene following small molecule perturbation
Measurement: gene expression by L1000 assay

Increased expression (187):
EPCIP, TGFB1, CRCP, HMGA2, SLC4A4, DRC4, UBE2E1, NPAP1, HNRNPL, MPV17, CLDN18, ANKRD1, OXTR, APRT, MAPKAPK3, ADORA3, SPPL2B, ARHGAP12, SERHL2, AQP4, KCNIP1, CSNK1D, SIPA1L3, DIO2, MDM4,
NRCAM, ACP6, ATP1B2, DNAAF5, PNMA2, LCT, TREM2, ADSS2, MIR9-1HG, NEUROD6, COQ6, AGPAT3, SH3TC1, GJB3, ACE, RGS19, FKBP5, P2RY4, SLC13A2, ARSF, GFAP, DDX31, TEX13B, CD33, GABRB1,
FHL3, EMC8, BCO1, CYP21A2, ZNF512B, TNFRSF11A, MRGBP, GPR31, SLCO1C1, GRK4, CHRNA6, P2RX2, EFNA3, IQSEC2, TAAR3P, LYL1, PIEZO1, MCCC2, SH3BGRL, GPX4, CPVL, TRADD, PTCH2, PGK1, PLEC,
FOXD1, ACSBG1, FNTB, FCGBP, AKR1B10, AGO2, RENBP, DSCR4, SLC30A3, SCN2A, GPATCH4, TCP10L, DARS1, CLEC16A, SGCE, MYCNOS, DUSP1, TNIK, UBE2G2, SCIN, PGM5, CREBZF, ANXA1, RB1, PLEKHG6,
RFC2, FRMD8, WWC1, HIVEP3, SEC14L2, IRF5, FLVCR2, MCM3AP-AS1, TRIM14, EFR3A, RLBP1, VILL, MGAT4A, PHKA1, FBXO41, TFAP2B, SDAD1, RUSC2, CYP11B1, FRAS1, METTL8, KRT76, LGALS1, RMND1, FABP7,
PRR34, SMPD2, SH3GL1, TDRD1, SSBP1, MAPK10, APOL5, HPCAL1, MRPS12, FAR2, SNHG20, FUT7, NINJ1, ZNF93, GFUS, TSEN2, AGPAT5, RNH1, NAGPA, CYBA, IL36R, SPHK1, RND2, NR2E1, GNG5,
N4BP3, GRM2, TPM4, TFB1M, FEV, GGTLC2, TP53, MREG, TSPAN32, PLIN3, PSMG1, RAB3D, BLVRB, BAALC, RNF115, GNB2, ARMCX4, SIRPA, HMGA1, AP1B1, KCNAB3, LY6G5C, ZC4H2, NDUFA2, GART,
COA7, MAS1, ABCC1, LYZL6, SNTA1, ADAM11, REPS1, RHOF, UGT2B28, NOL12, EXOSC4, LYRM2

Decreased expression (178):
RBM6, CTCF, SERPING1, FNBP4, ZNF768, C2, MAP9, MEST, COL15A1, EGFL6, RBM5, GOLGA3, TMEM39A, COL16A1, COL5A2, RBM10, THAP9-AS1, ANAPC5, ZNF165, TERF2IP, TOB2, ZNF24, PIM2, TMEM176B, OLFML1,
ERCC5, EXT2, MFAP1, GZMB, MARK3, SLC22A1, RETREG3, RRBP1, TMEM41B, TXLNA, CCS, THOC1, IRF4, EML2, UBE2C, TMEM176A, TTC17, RAI2, NID1, MON1B, F11R, OSBP, RACGAP1, FXR2, NDC80,
TENT5C, CDK11A, CTSF, ARL4D, C2orf42, BMS1, SNAI2, RBM22, VPS39, KIFBP, SEMA4C, RFX3, TAP1, MANF, CD248, KMT5B, KLC1, NASP, EIF1, C11orf24, NMT1, EIF4A2, OSR2, RYBP, MYCL,
ZNF329, DUT, SYT1, ACTR1A, CDK5RAP3, BTN3A1, SLC35B1, UBA7, HMGCL, HEPH, WT1, TSC22D1, ST18, COL3A1, BRD8, NXF3, TP53BP1, DFFB, PRKAB1, ZNF184, IGF1, GYS2, RBM15, NUCB2, RASIP1,
ZNF266, TFF3, KIAA0232, KLKB1, KLHDC10, SNW1, ACP2, HMGN4, SETD2, LMNB1, ICMT, MMUT, ENTPD7, VCPIP1, KAT6A, ZNF451, NRG1, P3H1, SELP, NBL1, HTR2C, URGCP, BPGM, ESR1, ISLR,
CBR4, LUC7L, GOLGB1, KLRK1, IP6K2, BTN3A2, CEP192, LAX1, AIFM1, SUCO, MMP14, EIF4G3, PGR, LPGAT1, MKRN1, STX18, ADAMTS1, DPT, HLA-F, ECHDC2, KDM7A, COL1A2, ARHGAP19, MEOX1, ATG13,
DHRS1, PRDM4, STK38, WIPI1, GDAP2, CDH1, TMEM97, LMAN2, TLE4, PDGFRA, C6, RNF34, RIPOR2, ACOX1, FOLH1B, CEACAM1, HOXC10, WT1-AS, IFT54, ZNF672, CDC16, NID2, TRIM26, PHGDH, BTN2A1,
SELENBP1, PTGFR, POLR3B
